Set: ITGA2
Species: Homo sapiens
Database: Harmonizome dataset LINCS L1000 CMAP CRISPR Knockout Consensus Signatures
Description: integrin, alpha 2 (CD49B, alpha 2 subunit of VLA-2 receptor). This gene encodes the alpha subunit of a transmembrane receptor for collagens and related proteins. The encoded protein forms a heterodimer with a beta subunit and mediates the adhesion of platelets and other cell types to the extracellular matrix. Loss of the encoded protein is associated with bleeding disorder platelet-type 9. Antibodies against this protein are found in several immune disorders, including neonatal alloimmune thrombocytopenia. This gene is located adjacent to a related alpha subunit gene. Alternative splicing results in multiple transcript variants. [provided by RefSeq, Aug 2012] (NCBI Entrez Gene Database, 3673)
Link: https://ncbi.nlm.nih.gov/gene/3673
Set type: gene perturbation
Association: gene-gene associations by differential expression of gene A following perturbation of gene B
Measurement: gene expression by L1000 assay

Increased expression (249):
GNAS RNASET2 CDKN1A S100A7 MAGEA3 DNAJA3 S100A10 QPCT CNOT4 MT1G PROM1 HBB TSPYL5 MT1H MT2A TACSTD2 MPO KCNJ16 CXCL5 MAGEA4 FGF13 S100P TFPI LGALS13 PDZK1IP1
COL21A1 MT1HL1 ELANE CA2 AQP3 AKR1B10 TNFRSF10B CHGB MKNK2 PRUNE2 ARG2 ADGRG6 SLC4A1 VLDLR CD74 KRT81 CSTA ABCB1 CD40 CRIP1 NPIPB3 ANXA3 ACTA1 MAGEA12 FHL1
DES CRCT1 RRAD LRRFIP1 PERP PDE4B CEACAM6 AHSP LDB3 SLC6A14 EEF1A2 PRAME CD200 DEFB1 MAP1LC3B KRT15 SMPDL3A COG7 TFPI2 SLC2A5 TCP1 HSPB8 MT1X MT1F HSPA2
MRPL18 RBMS1 HBD TPD52 TMPRSS11E MSMB RHCG SPRR1B ISG20 POU4F1 CSGALNACT1 CRNN CDC20 RPN2 KRT6A MAGEA1 TPD52L1 SPRR2B CRYAB ITIH5 STK32B TGFBR3 HSPH1 HMOX1 PHLDA1
CEACAM1 GCNT3 STOM PKD1P1 SALL1 PPM1H YBX3 CFD PLIN2 TFAP2C TAC1 TGFBI SYNGR3 GAPDH JUP EPB41L3 NUCLEOLIN RET IFI27 SERPINB2 ECM1 FZD5 ENPEP CEACAM5 ROBO1
GABRP GDF15 EPN2 TKTL1 SLC7A5 KIF2C SPOCK1 BACH2 XPO7 COCH ELOVL1 SPRR3 SCEL ZDHHC11 NEU1 CYP26B1 REV3L CRYBG1 NIBAN1 MALL RABEP2 PPL UGT2A3 PCDH9 HLA-DRB1
RNF167 THSD7A CAPN6 HSPA1A KLF4 SERPINB3 UXS1 SLC18A1 DSG1 TGFA POLR3E ATP6V0E1 MT1E LY6D HTATIP2 EIF5B PLCB4 SVIL SELE JAK1 UNC45A KLHL41 NT5E FHL2 TENT5A
MTCL1 CAST SMPX GREB1 KRT16 ASAP1 TNNC2 HSPA4L IARS2 CDIPT S100A12 EIF2AK3 KARS1 MYO1C MS4A3 LAMA3 CLIC3 CYP24A1 CXCL6 SERPINB9 MVP SCGB1A1 LRP4 GPR17 DEFB4A
SLC22A3 MBNL2 RASSF2 TM4SF1 MCAM PTP4A1 ZNHIT6 WNK1 SLC35A3 CRISP3 FGFR1 STAG3 COQ8A NID1 COL9A3 MYBPC1 INAVA SOX11 CTSA GPRC5A PIP5K1B SPRR1A BAG3 DAXX MMADHC
TAP1 KBTBD11 ADGRL2 CNTN1 PIEZO1 IRS2 COLGALT2 HSP90AB1 ITSN2 ITGA6 PI3 EDN3 ZNF512B NUDT9 SNHG32 SERPINB4 USP10 ATP1B3 KRT13 CHPT1 UBAP2 RNF128 MAN1A1 GTF3C3

Decreased expression (249):
WDR7, MMP1, SSBP2, SLC1A3, GSTO1, SFRP4, FST, MECOM, CEL, ITGAE, CHI3L1, AKR7A2, SERPINF1, SNAI2, TCEAL9, TPSAB1, RGS4, TMSB15A, METRN, FIS1, PLAT, THAP12, PRKAR2B, MMP9, ENC1,
CFH, CD9, PTP4A2, DPYSL2, TWIST1, CTSZ, ZDHHC6, CD163, DACT1, SPINK1, FASN, SMYD3, PCOLCE, PSTPIP2, CP, TRIB2, HPF1, CXCL9, SPON1, SCD, IER3IP1, SKP2, ENO2, NR2F1, TCF4,
PTGS2, THYN1, ELN, NUDT11, GAS1, SCGB2A1, PPA2, LOXL1, MFAP2, PXMP2, CCNF, CDCA4, TYMP, RNASE1, TMT1A, PIGN, APOC1, ADAM9, CD2, CXCL10, MBL2, VSIG4, LOX, DUSP2, TMEM126B,
FGL2, LRRC15, RPS4Y1, SNRNP40, SPRY2, CLEC7A, IDO1, DAPK1, PDP1, GNG10, CD14, ADH5, PLAAT4, DBF4, DCXR, SLC26A2, TIPRL, P2RX5, PIR, C1R, SPRY1, MRPL48, TXNL1, RARRES2, TMEM14A,
ATP13A3, BEX3, AMH, SLA, PLEKHF2, RBX1, C1QA, PDGFRL, KCTD12, ASPN, CBX6, BIRC5, COL6A3, TPGS2, ADAMDEC1, ITGB3BP, C1QB, PDGFRA, FUT8, THBS1, NREP, ECI2, DACH1, PLD3, CAPZA2,
EMILIN1, POLE2, LRRC17, THY1, BHLHE41, NSL1, ERAP2, MAD2L1, PDLIM3, TXLNA, NDP, P4HA1, AKR7A3, ARB2A, ESR1, PLA2G7, KIF1B, SPRED2, MRPS10, ACTL6A, PJA2, TSPO, DCN, TMEM160, CIDEA,
OLFML2B, IQGAP2, GLUL, CDO1, LPAR1, FSD1, COL6A2, CD48, CCR5, SIVA1, SHOX2, MOK, NNMT, KDM5D, SCG5, F2R, ARL3, PECR, KDELR3, LAMP5, EVI2A, FPR1, CDK1, CRYBG3, PSMD10,
DNPH1, CDH11, ZBTB18, HNRNPH2, HMGCS2, HOXB2, COMP, AHR, PLXNC1, DDR2, SELENOW, RCAN2, DDHD2, LYPLA1, VPS72, HADHA, PLS3, MCUB, HDAC9, TENM4, RGS10, GCHFR, TMEM164, SERPING1, PHGDH,
IL7R, MPC2, ITGBL1, DPYD, LSM4, MS4A4A, INSIG1, ABCD3, RGL1, ECT2, STAU2, NAV3, DAB2, IGSF6, CCR1, LSM2, HAS2, RAD51AP1, KLF5, TMEM106C, PRKDC, GUK1, C6, MAP2K6, PDGFRB,
MMP13, ZW10, RDX, FCGR2B, TEX2, ALG5, CTSD, OSBPL1A, SUV39H1, SAMSN1, PDE4DIP, COL3A1, FTH1, MEX3C, EMP1, ATP2B2, UBL3, ADH1B, ZFHX4, NUDT2, PRODH, CLEC11A, RRAS, DCK
